CRCGN010_HEPG2_24H:E05
Homo sapiens, Harmonizome dataset Carcinogenome Chemical Perturbation Carcinogenicity Signatures

o,o-dimethyl s-[(4-oxo-1,2,3-benzotriazin-3(4h)-yl)methyl] dithiophosphate 1.32 um perturbation at 24 h in HEPG2 (Carcinogenome)

Set type: small molecule perturbation
Association: gene-small molecule perturbation associations by differential expression of gene following small molecule perturbation
Measurement: gene expression by L1000 assay

Increased expression (34):
- RELB (RELB proto-oncogene, NF-kB subunit)
- P4HTM (prolyl 4-hydroxylase, transmembrane)
- STIMATE (STIM activating enhancer)
- LPAR2 (lysophosphatidic acid receptor 2)
- PNKP (polynucleotide kinase 3'-phosphatase)
- CCNF (cyclin F)
- CHMP6 (charged multivesicular body protein 6)
- NOTCH1 (notch receptor 1)
- ADGRE5 (adhesion G protein-coupled receptor E5)
- ZNF589 (zinc finger protein 589)
- E2F2 (E2F transcription factor 2)
- DDX42 (DEAD-box helicase 42)
- XPNPEP1 (X-prolyl aminopeptidase 1)
- IKBKE (inhibitor of nuclear factor kappa B kinase subunit epsilon)
- TREM1 (triggering receptor expressed on myeloid cells 1)
- NPY (neuropeptide Y)
- PPARG (peroxisome proliferator activated receptor gamma)
- MSRA (methionine sulfoxide reductase A)
- VPS28 (VPS28 subunit of ESCRT-I)
- MLLT11 (MLLT11 transcription factor 7 cofactor)
- HLA-DMA (major histocompatibility complex, class II, DM alpha)
- RPA3 (replication protein A3)
- SIRT3 (sirtuin 3)
- CYCS (cytochrome c, somatic)
- MAP7 (microtubule associated protein 7)
- GSTZ1 (glutathione S-transferase zeta 1)
- IKZF1 (IKAROS family zinc finger 1)
- NUDT9 (nudix hydrolase 9)
- TIAM1 (TIAM Rac1 associated GEF 1)
- NOSIP (nitric oxide synthase interacting protein)
- EVL (Enah/Vasp-like)
- GPATCH8 (G-patch domain containing 8)
- PLSCR3 (phospholipid scramblase 3)
- CTSL (cathepsin L)

Decreased expression (36):
- HERPUD1 (homocysteine inducible ER protein with ubiquitin like domain 1)
- ZNF586 (zinc finger protein 586)
- SLC7A5 (solute carrier family 7 member 5)
- RPS4Y1 (ribosomal protein S4 Y-linked 1)
- PSME2 (proteasome activator subunit 2)
- MAP4K4 (mitogen-activated protein kinase kinase kinase kinase 4)
- DSG2 (desmoglein 2)
- TLR4 (toll like receptor 4)
- IARS2 (isoleucyl-tRNA synthetase 2, mitochondrial)
- PCNA (proliferating cell nuclear antigen)
- RNF167 (ring finger protein 167)
- ITFG1 (integrin alpha FG-GAP repeat containing 1)
- UGDH (UDP-glucose 6-dehydrogenase)
- TRIB3 (tribbles pseudokinase 3)
- MRPS2 (mitochondrial ribosomal protein S2)
- ITGAE (integrin subunit alpha E)
- PCCB (propionyl-CoA carboxylase subunit beta)
- C2CD5 (C2 calcium dependent domain containing 5)
- NRIP1 (nuclear receptor interacting protein 1)
- PLA2G15 (phospholipase A2 group XV)
- GOLT1B (golgi transport 1B)
- ATAD2B (ATPase family AAA domain containing 2B)
- FAT1 (FAT atypical cadherin 1)
- CRELD2 (CRELD disulfide isomerase 2)
- DNAJB6 (DnaJ heat shock protein family (Hsp40) member B6)
- PIEZO2 (piezo type mechanosensitive ion channel component 2)
- LDHD (lactate dehydrogenase D)
- DDX3Y (DEAD-box helicase 3 Y-linked)
- PLEKHA5 (pleckstrin homology domain containing A5)
- CHMP4B (charged multivesicular body protein 4B)
- VAT1 (vesicle amine transport 1)
- MAPK13 (mitogen-activated protein kinase 13)
- INPP4B (inositol polyphosphate-4-phosphatase type II B)
- DHRS7 (dehydrogenase/reductase 7)
- RNFT1-DT (RNFT1 divergent transcript)
- CHIC2 (cysteine rich hydrophobic domain 2)
